Carteolol
Homo sapiens, Enrichr library LINCS L1000 Chem Pert Consensus Sigs

Set type: genes differentially expressed after treatment with a drug or compound
Resource: https://maayanlab.cloud/sigcom-lincs/#/Download

Up-regulated or higher (247):
AASDHPPT, ACAA2, ACAT1, ACVR2A, ADA, ADAM10, ADGRE1, AKR1C2, AKR1C3, AKR7A2, ALDOB, ALG8, ANGPT1, AP2B1, AQP3, ASS1, ATAD2, ATP5MG, ATXN7L3B, BHMT2, C5, C6, CALB1, CANT1, CAP2,
CARMIL1, CASP4, CCN2, CCN4, CCNA2, CCNF, CD59, CDC7, CDCA4, CEMIP, CFB, CFI, CHEK1, CHI3L1, CHN1, CHORDC1, CLDN10, CLNS1A, CLP1, CLTB, COL11A1, COQ8A, COX16, CP, CPD,
CRP, CSTF2T, CTNND1, CTSK, CXCL5, CXCL6, CYP3A5, DCPS, DCTN3, DCTPP1, DEFB1, DKK1, DLAT, DLST, DNA2, DPAGT1, DPP3, DPYD, DSCC1, E2F3, EED, EGR1, EXOC5, F12, F5,
FADD, FANCI, FAP, FAR2, FEN1, FGA, FGB, FGFBP1, FHL2, FOXC1, GALNT3, GATA6, GC, GLDC, GOT1, GRWD1, HOXC6, HP, HPGD, HS2ST1, HSPA8, HSPH1, HYOU1, IL32, IMPA2,
ISOC1, JPT1, KBTBD4, KIAA0232, KLF10, KLK10, KRT1, KRT13, KRT14, KRT16, KRT5, KYNU, LAPTM4B, LASP1, LBP, LEPROTL1, LGALS4, LMAN1, LMO4, LRRC15, LRRC59, LRRN3, LSM1, LY6D, MAD2L1,
MARCKS, MCM10, MCM6, MDFIC, MRPS16, MRPS30, MRPS7, MXRA5, MYH14, MYO1B, NAT1, NDUFA8, NEDD9, NELL2, NFATC3, NHERF1, NOL11, NUAK1, OLFML3, PAFAH1B1, PAH, PANK3, PAPSS1, PFDN4, PI3,
PIGN, PIP4K2B, PLIN1, PODXL, POLD3, PPP2R1B, PPP2R5E, PRDX4, PRIM2, PRKX, PRPF4, PSMA5, PSMB3, PTGIS, PUDP, PUS3, RAB33A, RARRES2, RBMX, RBP4, RPL39L, RPRD1A, RRS1, RTN2, RTN3,
RTP4, S100A14, S100A2, S100A7, S100A8, S100A9, SAA4, SAC3D1, SEH1L, SEMA4C, SERPINA6, SERPINB5, SERPINH1, SIK1, SIX2, SLC12A7, SLC25A24, SLC27A2, SLC39A14, SLC4A7, SLCO4A1, SLPI, SNCAIP, SPC25, SPINK1,
SPRR1A, SPRR1B, SPRR2B, ST6GAL1, ST6GALNAC5, STOML2, SULF1, SUMO3, TAF9B, TDO2, TFAP2C, TFF2, TFRC, THAP12, THBS1, THY1, TIMM8B, TK1, TM4SF1, TM4SF4, TMEM14A, TMEM70, TNFAIP1, TOB1, TPBG,
TPGS2, TRAPPC3, TRIM29, TRPS1, TSPAN13, TUBA4A, TXNDC9, TXNL1, UBE3C, UGT2B15, UGT2B17, UQCRC2, UQCRFS1, VOPP1, VPS28, VPS72, VTN, WDR7, WWC1, XYLT1, ZNF586, ZPR1

Down-regulated or lower (243):
A2M, ABAT, ABCA8, ABCG2, ABHD17A, ACAT2, ADAMTS1, ADD3, ADGRG1, AKAP12, ANKRD11, ANXA2, ARHGAP29, ARL6IP5, ARMCX1, ARMCX6, ARPP19, ASPH, ATP1A2, ATP8B1, AZGP1, BBX, BHLHE41, BST2, CALML5,
CAMTA1, CAPG, CAPN3, CAPN6, CASP2, CCNL1, CD320, CD81, CDKN1A, CDKN1C, CLIC4, CLPX, COL1A2, COL4A5, COL7A1, COL9A2, COL9A3, CPM, CPS1, CRABP1, CREB5, CSGALNACT1, CST3, CTSH, CYBA,
DCLK1, DEGS1, DENND5A, DES, DIAPH2, DKK3, DLK1, DMD, DNAJB2, DNAJB4, ECE1, ECM1, EIF5A, EMP3, EPS8, FAM13A, FBN2, FBXW12, FGF13, FIS1, FN1, GDF15, GGT1, GMPR, GOLGA8A,
GOLGA8H, GPC4, GPNMB, GPX1, GRB14, GREB1, GSDME, GTF2H3, HAUS2, HEY1, HHEX, HIRA, HK2, HMG20B, HNRNPH1, HNRNPL, HOMER3, HSD11B1, HSPB8, IFI16, IFI44L, IFI6, IGF2BP3, IGSF1, IGSF3,
IL2RG, ISG15, KAZN, KCNQ1, KIF5B, KLK2, KLK3, LAMA5, LDOC1, LGALS1, LGALS3, LGR5, LHPP, LIMCH1, LMO2, LPAR1, LPP, LRP4, LSM5, LTBP3, LUM, MAF, MAGEB2, MAGT1, MAOA,
MAPK13, MATN2, MFSD12, MGP, MICAL1, MICALL2, MKNK2, MSX1, MTUS1, MXI1, MYH11, MYLIP, NAV2, NDRG1, NEFH, NEFM, NEK3, NKX3-1, NOTCH2NLA, NPIPB3, NPY, NRN1, NTRK2, NVL, OLFML2A,
OPN3, PACSIN3, PAN2, PARP2, PCDH9, PDE9A, PDGFRL, PEX10, PHLDA2, PLA1A, PLAT, PLP1, PNMA2, PNRC1, POLR1B, PPP1R15A, PRAME, PRKCSH, PRODH, PRR11, PRSS8, PRUNE2, RAB31, RABEP2, RABGAP1L,
RAC2, RASSF4, RBM47, REEP1, RFNG, RGS1, RGS10, RGS5, RNASET2, RNF43, RNH1, RPS4Y1, RRP12, RUBCNL, RUFY3, S100A11, SAT1, SCAMP4, SCD, SCD5, SCG5, SCGB1D2, SCGB2A2, SECISBP2L, SEMA6A,
SERINC1, SERINC5, SFTPA2, SFTPB, SH3BGRL, SLC16A4, SLC4A4, SLC6A8, SLC7A11, SMOX, SMS, SOBP, SPARC, SPARCL1, SPG11, SPOCK1, SRPX, SRRM1, SSR3, SWAP70, TAC1, TCF7, TFPI, TGFBI, THOC2,
TIMP3, TKT, TMEM255A, TMEM87A, TMT1A, TNC, TRPM4, TSPAN7, TSPAN8, VAT1, VEGFA, WWTR1, XPNPEP1, YBX3, ZBTB38, ZMYND8, ZNF160, ZNF721
